Igf1R Raf1 G12V Samples GSE83083 2
Homo sapiens, Enrichr library RNAseq Automatic GEO Signatures Human

Study: GSE83083
Set type: genes differentially expressed between conditions of a GEO RNA-seq study

Up-regulated or higher (250):
IFNGR2, PTPN12, TMEM45B, CHST6, SHC4, EPS15, MCFD2, DPYSL2, CEACAM6, LCE3D, DOK7, RAET1L, ZNF710, SREK1IP1, MTAP, NUMB, HIPK1, RPSAP52, CRHR1, SACK1A, DHRS9, ETV1, SLC35F3, ACAN, CXCR1,
CYB5R2, PRDM8, RCOR1, C15orf62, DUSP10, KIF13B, TAOK1, LRCH1, RASA2, TANC1, FOXP1, MEX3C, INO80D, MYO5A, SLC26A9, RNF24, CRK, PTGR3, VOPP1, S100A4, ASAP2, ROBO4, KLHL21, SPATA13, HMGA1,
EVA1A, PAG1, TMPRSS4, CLDN10, ENDOU, SCNN1D, TTC9, CEACAM1, ALAS1, DIRAS3, CDYL2, PITPNC1, TRIM8, DNMBP, TAGLN3, XIAP, SPP1, CEMIP, CALB2, BMP6, TNS4, CDK5R1, FRMD8, RASSF3, KBTBD2,
KLHDC8A, JOSD1, CHEK1, MREG, LY6K, GJB4, B3GNT3, ELK3, PKP2, PADI1, E2F7, ZXDB, FGFBP2, NFATC2, PELI1, ABHD17C, ALOX15B, TRIOBP, BPGM, HAS2, RASA3, MICAL2, CRTAM, GABRA2, SLC15A1,
MANSC1, SBSPON, LBH, SHF, AXIN1, ATP12A, ARL4C, B4GALT6, SERPINB2, ARID3B, MYRF, SPRY4, TNFRSF11B, PNMA2, TWIST2, SNTB1, SLC5A1, AVL9, MMD, KLHL42, WNT7A, SOS2, CFAP20DC, ATG16L1, LRCH3,
PYGB, ETV4, ST3GAL4, TMCC3, RTKN2, SLC1A1, CXCL17, S100A7, CARD11, TMEM158, RASSF8, SYTL5, ZPLD1, USP53, GPAT3, PAEP, LPAR1, RP11-1223D19.2, NOX5, EVI2B, ADGRF1, PNPLA8, DCLK1, SERPINB1, UBASH3B,
TMEM154, IRAK2, ISG20, SPRED2, LRRFIP1, NR4A2, SERPINB8, PGM2L1, SMOX, ZBTB38, PRSS22, RASA1, CDC42BPA, KRR1, PI3, SLK, GLRX, STRA6, PTPN22, KRT18, ACP7, RHOF, CA6, MTMR9, FIBCD1,
NIBAN2, NAV1, AFAP1L1, MCTP1, KCTD15, PURA, RAP1GAP2, FRMD4B, PI15, CCNYL1, SEC24D, PTK6, RAF1, CSGALNACT2, CPEB2, JCAD, TGFA, RORB, OXSR1, NET1, N4BP3, FAM107B, CLEC2B, SRMS, POU2F1,
PMP22, EEF1A2, MAFF, NAV3, EVI5, FHL1, DAB2, SLC9A2, RAC2, FGD6, PAK6, IL33R, PDE4B, RAPH1, CLIC1, STX1A, FLT1, KLK10, SPRY2, TM4SF19, HTR7, BCAR3, AQP5, DEPP1, CEP170,
ARHGAP25, ATE1, TSPAN18, SPAG9, CLMN, TMEM169, NCF2, PHC2, NTSR1, CMTM7, ASPRV1, TMEM163, CAPN2, FGF1, STC1, ZNF365, CCNA1, ZNF275, UBALD2, CDYL, VPS37B, PLEKHM1, BMAL1, SNX9, SSTR1

Down-regulated or lower (250):
AAAS, AAK1, ABAT, ABHD4, ABTB2, ACSL1, ACTBL2, ADAR, ADM, ALDH3A2, ALDH3B1, AMOT, AMOTL2, ANKFY1, ANKRD13A, ANKZF1, ANXA8L1, AOPEP, ARHGAP10, ARRDC4, ASAP3, ATF3, ATF7IP2, BBC3, BBOX1,
BCS1L, BEND4, BST2, BTG3, C10orf67, CA2, CALHM5, CASK, CASP10, CCDC80, CCDC88C, CFB, CGAS, CHORDC1, CITED2, CLASP1, CLDN11, CLIP4, CMKLR2, CNTNAP2, COASY, COBLL1, COG4, COPS7B, CROT,
CSTF1, CTH, CTTNBP2, CYB561A3, DACT1, DAPK1, DCAF5, DIO2, DLC1, DNAI3, DNAJA1, DNAJA4, DNAJB4, DNAJC1, DNAJC6, DOCK3, DTX2, DTX4, DUSP14, EFNA5, EGLN3, EIF4A2, ELAVL2, ENGASE, EPGN,
EPHA3, EPHA4, EPHX2, EPSTI1, ESR1, ETV7, FBXO22, FBXO32, FBXW10, FBXW10B, FBXW7, FDXR, FERMT3, FH, FIGN, FILIP1L, FLNC, FOSL2, FRMD4A, FSTL4, GASK1B, GFOD1, GOLGA8N, GOPC, GRAMD2A,
H2BC8, HMGN3, HPS5, HS6ST1, HSPA1A, HSPA1B, HSPA4L, HSPA6, HSPA7, HSPD1, HSPH1, IFIT5, IGFBP5, INPPL1, IPPK, KANK1, KANK4, KCNH3, KCNJ5, KCNJ5-AS1, KDM4A, KMO, LDB1, LIMCH1, LRRN1,
LXN, MARVELD3, MB21D2, MKS1, MORN1, MOV10, MR1, MRTFA, MTCL1, MTSS2, MTUS1, MYLIP, MYO18B, MYO1B, NADSYN1, NAP1L2, NAV2, NCDN, NDST1, NEU3, NFIA, NFX1, NHLH1, NISCH, NLRC5,
NOCT, NOTCH1, NT5DC3, NTN1, ODF2, OGFOD2, OTUD7A, PARP12, PARP14, PARP9, PCDH9, PDZRN3, PER1, PER3, PEX1, PEX6, PFKFB2, PIK3C2B, PIK3R1, PLD6, PLEKHA7, PLK2, POLH, PPP1R3C, PPP6R2,
PTPRR, QRICH2, RAB30, RARB, RASD1, RASD2, RASSF4, RECK, RETREG1, RFX2, RP11-385D13.1, SAA1, SAMM50, SART1, SASH1, SCD5, SEMA3E, SERPINB13, SESN1, SFMBT2, SKP2, SLC19A3, SLC2A12, SLC34A2, SLC6A9,
SLCO2A1, SMIM10L2A, SMO, SOD2, SOX6, SPRYD4, SPX, SRRM3, ST6GAL1, ST6GALNAC5, STAT1, STAT3, STOX2, SYBU, SYNM, SYNPO2, SYTL2, TBCK, TCF4, TEF, TENT5B, TIAM2, TIGD2, TLE1, TLN2,
TMCC2, TMEM138, TNFSF13, TNS3, TRAFD1, TRIM16L, TRIM22, TRIM6, TRMT44, TSPYL2, UBE2G2, USP2, USP20, VAV3, VGLL3, WDR73, WHRN, WWC1, XPC, YTHDC1, ZDHHC8BP, ZNF462, ZNF649, ZNF761, ZSCAN31
